# VU-0404997-2

Organism: Homo sapiens
Source: Enrichr library LINCS L1000 Chem Pert Consensus Sigs
Set type: genes differentially expressed after treatment with a drug or compound
Resource: https://maayanlab.cloud/sigcom-lincs/#/Download

Up-regulated or higher (245):
NID1, IFI44, GPRC5A, IGFBP3, PCGF2, STC2, HSPG2, APOBEC3B, RGS4, SERPINA1, SAMD4A, XBP1, IMPA2, FXYD2, CCL20, PCNA, TUBB2B, DDAH1, CXCL2, ALDOC, FAM107A, PDK3, VAT1, LUM, SOX9,
EXOC5, PLN, SLC4A4, MEX3D, GRB10, AUTS2, CCNL2, ARG1, NEDD9, NPEPL1, LMAN1, VEGFC, TNS3, MXRA7, POSTN, BEX1, MX2, ADK, PGGHG, PFKL, PHYH, SCNN1A, THBS1, ATP5PD, RFTN1,
COL2A1, TMEM184B, DAAM1, RMND1, RHOB, BCL2A1, RIPK2, ELF5, RCAN1, BARD1, GASK1B, AKAP12, KDELR3, MTHFD1, FBP1, CKB, TSPAN4, FLNB, MGLL, GNA13, ID1, WSB1, KIF5C, IGFBP4, PTX3,
CDR2L, ASPN, DHRS7, FSTL3, PODXL, ANXA3, NMD3, MT1H, EMCN, VAMP8, CEACAM6, CXCL8, COL9A3, GEM, CD36, LRRC17, APOLD1, GPI, SETD5, CRIP2, CD93, MGP, PLK1, CEACAM1, JCHAIN,
TOM1L1, SULF1, ALDH1B1, TRIM22, NAV2, TGFBR2, CDK18, DLC1, SDC2, ACKR3, MGAM, ME2, JAG1, AHSG, AGRN, UBAP2, LIN28A, RBBP4, KLF6, ARHGDIB, ENO2, KIF1C, CCN2, SDC4, MYH10,
GJA1, CX3CL1, CDKN1B, STK39, ESM1, MT1G, IFI44L, AK4, TFF1, MARCKSL1, EFHD1, MT1F, BIRC3, GPM6B, SRGN, PTP4A1, SMAD3, MS4A3, MMD, ALDOB, PROM1, CXCL3, PFKFB3, DNAJB6, KLF9,
PHLDA1, HBEGF, DIP2C, MT1E, PER1, CHMP4A, MYOF, NRP1, UPP1, ISG15, SLC25A37, TCIM, EPCAM, TIMM9, SLC12A7, CD9, CITED2, FAM13A, MET, ANPEP, VEGFA, WIPI1, SAMSN1, TBCD, S100P,
MT2A, EZR, SLC37A4, KRT23, SHB, CD74, NREP, CRIP1, TGDS, TMEM47, OXA1L, HILPDA, PMS1, VWF, IDH2, SCAMP1, PFKP, IGFBP5, IFIT1, HEY1, SCRG1, CFB, ICAM2, LOXL2, POLR2H,
SOBP, IL1B, ADGRF5, ACAA2, MRPS33, C3AR1, BNIP3L, RHBDF2, MT1HL1, NEBL, AGR2, ALDH3B1, FARP1, LTBP1, SEC14L1, FABP1, RAB20, PLIN2, GRAMD2B, IL6ST, PNMA2, SCD5, SLC2A3, KDM3A, FZD5,
BGN, APOA2, ALB, DLGAP4, SEMA3B, APOH, JMJD6, CXCL1, FN1, LCAT, CHST15, TLR4, FKBP10, ADAMTS1, PEG10, TREM1, ACOT9, DDIT4, TM4SF1, ENOPH1

Down-regulated or lower (246):
E2F2, ANGPT1, CHST1, HACD2, PTTG1, OPN3, FASTKD5, TEX10, URI1, PTGDR, HSD11B1, FAT2, JUNB, FAM13B, HACL2, NSG1, AQP3, RAI2, DSE, HSPB8, MAP3K5, TUFT1, DNTTIP2, S100A8, IL6R,
SFPQ, ABHD4, PIN1, ATF7IP, AKR1C1, SLPI, CD99, TNFSF10, ARHGAP44, ZDHHC13, MAGEB2, TCF12, ATP10D, NCAPD3, SLC1A3, AIM2, TMEM87A, TP63, SEMA3C, PKIA, BAALC, GAS1, ISCA1, PUF60, AKR1B1,
NVL, APOD, RCN1, LY6D, CHTOP, MDFIC, UBL5, CCND2, CDO1, GMPR, WT1, IRS2, ADGRG2, SPRR1B, AMACR, FZD10, HS3ST1, DERL1, PIAS1, DROSHA, ARHGAP32, CCNB1, ZBED2, RNH1, FABP6,
ALDH3A1, RAPGEF2, CRYBG1, CCNB2, ASPM, KRT15, HEATR1, TIPARP, PTHLH, TARP, ASS1, SERPINF1, TWF1, CD84, AKR1B10, LITAF, PPID, DCN, LBP, SPINK2, ERMP1, GPR87, BASP1, FBXO11, HBE1,
CLTB, HSPA1A, VWA5A, SUV39H1, NR1H3, BACH2, S100A9, FGFR4, PPIF, SPRR3, FGFBP1, GCLC, SLC30A1, KRT13, MAGEA6, TRIM36, CSRP1, STIP1, USP47, HOMER3, NRCAM, AEBP1, TRIM68, HOXC6, HOPX,
CITED1, RAB1B, DNAJB1, ISLR, TBC1D9B, CCNF, EGFL6, NLGN4X, MAPK13, DEGS1, TGFBI, G3BP1, TBC1D31, SLC12A8, NPTN, TGFBR3, OTUB1, SERPING1, CLU, ME1, CCT3, SRC, GTPBP8, ATP5MG, DBF4,
CYP1B1, CYB5R2, UBE3C, CLDN8, HPGD, UBE2S, SAR1A, EFHD2, RHOH, RNF139, ZKSCAN1, TMEM255A, DDX3X, VPS4B, KRT5, MEOX2, S100A7, KRT6A, GNLY, UQCRFS1, NDUFS6, NCOA2, PTN, GREB1, KRT81,
PKP1, ZNF264, MAGEA3, HMOX1, NR0B1, OSR2, KLK8, ATF5, ELOVL4, PDZD2, TMEM70, KIF14, CYC1, VLDLR, FAM111A, SPATS2, HSP90B1, PDGFRL, EIF4G2, SACM1L, ITM2A, CEP72, SNAI2, CKS2, ZNF136,
PSAP, SLC48A1, NEFH, IGFBP6, SCGB2A2, CSTA, CFH, KLK5, GPNMB, PLCL2, RBM26, SCGB2A1, YBX3, NDUFS7, CAST, IGF2BP3, SCGB1D2, HSPA8, DSG3, DHRS2, GPAA1, SMARCA2, AR, IKZF1, SLC61A1,
SLC7A11, CLCA2, IFI16, DBI, HSPH1, FZD2, YPEL5, NPTX2, RNF6, EIF3G, AKR1C2, NELL2, ZCCHC10, SPON2, KLK6, MEPCE, SYNE1, LEF1, PTGER4, SGK1, PDE10A
